GSE233679 6 V 11 NICOTINAMIDE HUMAN
Homo sapiens, Enrichr library RummaGEO DrugPerturbations 2025

Study: GSE233679
Set type: genes differentially expressed after treatment with a drug or compound
Resource: https://rummageo.com/

Up-regulated or higher (790):
ABCA3, ABCC4, ABCC9, ABI3, ABLIM1, ABLIM3, ACACA, ACE, ACKR3, ACSL5, ACVRL1, ADAM23, ADAMTS2, ADAMTS4, ADAMTS9, ADAMTSL1, ADCY4, ADGRF5, ADGRG1, ADGRL2, ADM, ADPRHL1, ADSS2, AFAP1L1, AFF3,
AGPAT4, AHRR, AK5, AKAP12, ALDH1A1, ALDH2, ALPK3, AMOTL1, ANAPC13, ANGPT2, ANGPTL2, ANKRD13A, ANKRD18B, ANKRD33B, AP1S2, APBA1, APP, ARHGAP17, ARHGAP24, ARHGAP28, ARHGAP31, ARHGEF15, ARHGEF17, ARHGEF40, ARL10,
ARLN, ARMCX4, ARPC1A, ARRB1, ASRGL1, ATP2B1, ATP2B4, ATP8B2, ATP9A, AUTS2, B3GALT6, BACE2, BCAM, BCAT1, BCL6B, BEX3, BEX4, BIRC5, BMX, BTG1, BTG2, C11orf68, C11orf96, C12orf75, C14orf132,
C1orf216, C1orf54, CA4, CAB39, CACHD1, CADM2, CALCRL, CAMK2D, CAMK2G, CAMKK2, CAPN2, CARD16, CARD19, CARD8, CASP6, CASP9, CAV1, CAVIN2, CAVIN3, CAVIN4, CCDC102B, CCDC149, CCDC3, CCDC57, CCDC71L,
CCDC92, CCM2L, CCZ1B, CD109, CD34, CD40, CD44, CD82, CD9, CD93, CDC42BPB, CDCP1, CDH13, CDH5, CDK11A, CDK19, CDK2AP1, CDK4, CEP170, CETN2, CHN1, CHRM2, CHST1, CHST2, CIDEA,
CKB, CLDN11, CLDN5, CLDN7, CLEC14A, CLEC1A, CLEC1B, CLIC6, CLIP2, CLSTN1, CLU, CMIP, CMSS1, CNKSR3, CNOT8, COL12A1, COL18A1, COL27A1, COL5A3, COL6A2, COLEC12, COLGALT2, COTL1, CPA4, CPEB2,
CPED1, CPNE1, CPT1C, CPXM1, CRACD, CRTAC1, CSGALNACT1, CSPG4, CST1, CTNNAL1, CTSB, CTTNBP2, CYB5B, CYFIP1, CYTH1, DAB2IP, DBI, DCHS1, DDR2, DENND3, DEPP1, DES, DGKD, DHCR24, DHDDS,
DIAPH2, DIP2C, DIPK1B, DIPK2A, DIPK2B, DIRAS1, DIRAS3, DKK3, DNPEP, DOT1L, DPF3, DRD1, DSCAM, DTNA, DTWD1, DUSP4, DUSP5, DYNC1I2, DYSF, ECI2, ECM1, EDNRA, EFHD2, EFNA1, EFS,
EGFR, EHD3, EIF2B2, EIF4G2, ELAPOR2, ELMO1, EMILIN2, EML1, EMP1, EMP2, EPHA4, EPHB4, ERC2, EREG, ERG, ESAM, ESM1, ETF1, ETV1, EVA1A, EXOC3L1, EXOC6, F2R, FABP5, FAM107B,
FAM110D, FAM124B, FAM162B, FAM168B, FAM171B, FAM180A, FAM20C, FASN, FBXO38, FCGRT, FCHSD2, FDFT1, FDPS, FGD5, FGF5, FGFR1, FKBP1A, FLT1, FLT4, FMN1, FMN2, FMNL3, FOSL1, FOXD1, FOXF1,
FOXF2, FOXK1, FOXL1, FOXM1, FOXP1, FRAT1, FRAT2, FRMD4B, FRMD8, FRY, FST, FYN, FZD1, FZD4, FZD7, GAA, GABRA2, GALNT6, GASK1B, GBP2, GDPD5, GFOD2, GFPT2, GIMAP1, GIMAP2,
GIMAP4, GIMAP6, GIMAP7, GIMAP8, GIPC2, GJD3, GLCE, GLUL, GMFG, GMNN, GNA14, GNL1, GNS, GPC1, GPC2, GPIHBP1, GPR161, GPR176, GPRIN1, GRAPL, GSDMC, H2AZ1, H6PD, HAS2, HCLS1,
HDAC1, HDAC5, HDGF, HECW2, HEY1, HHEX, HID1, HIP1, HLA-DRB1, HLX, HMGB3, HMGCR, HMOX1, HNRNPA0, HOPX, HOXA10, HOXA5, HOXA7, HOXB3, HOXB5, HOXB6, HOXB7, HPCAL1, HPDL, HS3ST3A1,
HS3ST3B1, HSD11B1, HTRA1, HTRA3, HYAL2, ICAM2, ID3, IDH1, IDH2, IGF2BP3, IGFBP2, IL32, IL3RA, ILF2, ILRUN, INHBA, INKA2, INPP5D, INSIG1, ITGA10, ITGA3, ITGA6, ITGA8, ITPKB, ITPR3,
ITPRID2, JAG2, JAK1, JAM2, JCAD, JMJD1C, JUP, KAT6A, KAZN, KCNF1, KCNH8, KCNJ2, KCNMA1, KCNN2, KIAA0040, KIF21B, KIF3C, KIF7, KITLG, KLHL6, KRT19, LAMA4, LAMB3, LAPTM5, LCP2,
LDB2, LGALS1, LGALS3, LHX6, LIMCH1, LIN7A, LIPG, LMBR1, LMNB1, LMNB2, LMO4, LOXL1, LOXL2, LPAR1, LPCAT4, LPIN1, LPIN2, LRATD1, LRFN5, LRP3, LRRC1, LRRC17, LRRC20, LRRC32, LRRC8C,
LTBP1, LTBP4, LURAP1L, LYPD6, LZTS1, LZTS2, MALL, MAML3, MAP2K3, MAP3K20, MAP3K3, MAP3K5, MAP4K4, MAPK3, MARCKSL1, MAST4, MB21D2, MCAM, MCTP1, MDK, MEAF6, MED12, MEF2C, MEIS1, METAP1,
METTL22, METTL9, MEX3A, MFNG, MGAT4A, MGST3, MID1IP1, MLIP, MMRN1, MMRN2, MPP3, MPZL2, MRC1, MRGBP, MRI1, MSANTD3, MSANTD3-TMEFF1, MTCL2, MTSS1, MTUS1, MVD, MXRA5, MXRA8, MYL6B, MYLK,
MYO10, MYO1D, N4BP3, NAB2, NALF1, NAV3, NBPF10, NBPF26, NCAPG, NCKAP5, NDN, NEO1, NETO2, NEURL1B, NFYA, NHERF2, NHSL2, NIBAN1, NIN, NLGN2, NLGN4Y, NLRP1, NMNAT2, NMT2, NOMO1,
NOTCH2NLR, NOTCH3, NOTCH4, NOVA2, NPRL3, NR1D2, NR2F2, NR3C2, NRARP, NRG1, NRIP3, NRK, NRN1, NSD2, NTAN1, NTNG2, NTSR1, NUAK2, NXN, OAF, OGDH, OSBPL1A, OSR1, PAG1, PALD1,
PALMD, PARVB, PCDH1, PCDH12, PCDH18, PCDH7, PCDHGA10, PCDHGB7, PCOLCE, PDE2A, PDE3B, PDE4B, PDE5A, PDGFRB, PDPK1, PDPR, PDZD2, PECAM1, PEX6, PGAP4, PGF, PHC2, PHGDH, PIK3C2B, PIK3R3,
PIM3, PKD1L1, PKIG, PKN1, PKNOX1, PLA2G4C, PLAU, PLAUR, PLCB1, PLCB4, PLCG1, PLD2, PLEKHG1, PLEKHG4, PLEKHG4B, PLIN2, PLPP3, PLPPR1, POLRMT, POPDC3, POU2F2, POU4F1, PPIF, PPP1R16B, PPP2R3A,
PREX2, PRKAR2B, PRKCA, PRKCH, PRKG1, PRR29, PRRT2, PRRX1, PRSS12, PRXL2A, PTCHD4, PTGER2, PTN, PTOV1, PTPN13, PTPRE, PTPRQ, PXDN, PYGB, QSOX1, RAB11FIP3, RAB13, RAB15, RAB3B, RAB5B,
RABGAP1, RAI14, RALB, RALGAPA2, RALGPS2, RAP1GAP2, RAPGEF1, RAPGEF3, RAPGEF5, RASA3, RASAL3, RASGRF2, RASGRP3, RASSF2, RBMX, RCAN1, REC8, RELN, RFLNB, RFX8, RGMB, RGS3, RGS5, RGS7BP, RHBDL3,
RHOJ, RIN2, RNASE1, RNF144B, RNF182, RNF2, ROBO4, RPL3, RPS14, RPS6KA3, RUNDC3B, RUNX3, S100A13, S100A6, S1PR1, SAMD12, SASH1, SATB1, SCARA3, SCARF1, SCHIP1, SCN8A, SCUBE3, SDC1, SDC2,
SDCBP, SDHA, SELENOP, SEMA3A, SEMA3F, SEMA3G, SEMA7A, SERPINB9, SFMBT2, SFRP1, SGIP1, SH2B3, SH2D3C, SH3BP2, SH3BP5, SH3RF3, SHANK3, SHC2, SHE, SHROOM3, SHROOM4, SIPA1L2, SIX1, SKAP2, SLC12A6,
SLC1A1, SLC22A17, SLC36A4, SLC4A8, SLC5A3, SLITRK4, SLITRK5, SMAD1, SMARCC2, SMARCE1, SMOC1, SMURF2, SNAP25, SNCA, SNCAIP, SNN, SNRK, SNRPA1, SOAT2, SOCS2, SOCS3, SOD2, SORD, SOX11, SOX12,
SOX18, SOX7, SOX9, SPAG5, SPATA13, SPNS1, SPNS2, SPOCD1, SPRY2, SPTLC2, SQLE, SREBF2, SRGAP1, SRGAP2, STAB1, STC1, STEAP1, STEAP1B, STEAP2, STMN1, STMN3, STX3, STX6, SULF2, SULT1C4,
SUZ12, SVIL, SYNE3, SYNJ2, SYPL2, SYTL2, TACC2, TACSTD2, TAL1, TBC1D1, TBC1D30, TBC1D8, TBC1D9, TBX2, TBX3, TBX5, TCF21, TCF7L2, TEAD2, TENM3, TENT5C, TFEC, THSD1, TIE1, TIMP3,
TIPE1, TJP2, TM4SF1, TM4SF18, TMC6, TMC7, TMCC3, TMEFF2, TMEM132A, TMEM132B, TMEM158, TMEM200C, TMEM35A, TMEM88, TMSB15B, TNFRSF10C, TNFRSF14, TNFRSF6B, TNNC1, TOP1, TP53I11, TP53INP2, TRERF1, TRHDE, TRIM3,
TRIOBP, TRNP1, TSPAN15, TSPAN18, TTC32, TTLL11, TUBA1A, TULP3, TUSC3, TUT7, UACA, UAP1L1, UBB, UBD, UBE2E1, UBE2E3, ULK1, USP13, VASH1, VAT1L, VEGFC, VWF, WASF2, WDR45B, WFS1,
WLS, WWC1, XIRP1, XIRP2, XRRA1, XYLT1, YPEL2, ZBED1, ZMIZ1, ZNF385D, ZNF438, ZNF521, ZNF804A, ZNRF1, ZSWIM5

Down-regulated or lower (847):
ABCA8, ABCB6, ABCE1, ABI3BP, ABTB2, ACSL1, ACTA2, ACTBL2, ACTG1, ACTR3, ADAM10, ADAM19, ADAM9, ADAMTS1, ADAMTS15, ADAMTS6, ADAR, ADARB1, ADCY7, ADCY8, ADGRE5, ADGRL3, ADORA2B, ADPGK, ADRA1B,
AFAP1, AGFG1, AGPS, AGTPBP1, AIFM2, AJUBA, AK1, ALCAM, ALDH1A3, ALDH3A2, AMIGO2, ANGPT1, ANGPTL4, ANK3, ANKLE2, ANKRD1, ANKRD50, ANKRD52, ANTXR1, ANXA4, ANXA6, AOPEP, AP4E1, APBB2, APOL2,
ARF4, ARHGAP1, ARHGAP29, ARHGAP35, ARHGDIB, ARHGEF10, ARHGEF18, ARHGEF3, ARHGEF7, ARMC8, ARRDC3, ARSK, ART4, ASAP2, ASNS, ATL3, ATP11B, ATP13A2, ATP13A3, ATP1A4, ATP2A3, ATP2C1, ATP5F1E, ATP6V1D, B3GALT2,
B3GNT2, B4GALT1, BASP1, BCL2L13, BDNF, BET1, BEX2, BHLHE40, BICC1, BLTP3A, BLZF1, BNC1, C1orf198, C3, C5orf46, CACNA2D1, CACNG8, CADM3, CALD1, CALR, CALU, CANX, CAP1, CAPRIN2, CARD11,
CARS2, CCDC6, CCDC68, CCDC80, CCDC85A, CCL5, CCN2, CCNA1, CCND3, CCNYL1, CD200, CD274, CD58, CDC123, CDC42EP3, CDC42SE1, CDH10, CDH11, CDH2, CDH6, CDK14, CECR2, CEMIP2, CERS6, CFH,
CFLAR, CHST3, CHSY1, CITED4, CKAP4, CLDN1, CLIC4, CLPTM1L, CMKLR2, COBLL1, COL4A2, COL4A4, COL5A1, COL8A1, COL8A2, COLGALT1, COMT, COPG2, COPS8, CORO2A, COX20, CPA4, CPEB4, CPNE7, CPPED1,
CREG1, CRIM1, CRLF1, CRYZ, CSRP1, CTPS1, CTSZ, CXCL1, CXCL8, CYBRD1, CYP2S1, CYP4V2, CYRIA, DAAM1, DAPK1, DAW1, DBNL, DCBLD1, DCLK1, DDAH1, DDIT4, DDX47, DDX60, DESI2, DHRS3,
DHRS9, DIAPH3, DICER1, DIP2B, DKK1, DLG1, DMD, DNAJB11, DNAJC10, DNAJC15, DNM1L, DOCK5, DOK1, DOK4, DPP4, DPP9, DPYSL3, DRP2, DSC3, DSE, DSG2, DUSP12, EBF3, ECPAS, EDIL3,
EDN1, EFEMP2, EFNB1, EIF2S2, EIF3M, EIF4EBP2, ELOVL2, EMB, EMC1, EMC7, EML2, EML4, ENAH, ENC1, ENDOD1, EPB41L2, EPDR1, EPHB6, EPRS1, EPS8, ERAP2, ERBB2, ERCC6, ERI1, ERLEC1,
ERLIN1, ERO1A, ETFB, EVI5, EXOC6B, EXT2, EZR, F3, FAH, FAM111A, FAM120A, FAM3C, FASN, FAT1, FAT4, FBLN2, FBLN5, FBN1, FBN2, FBXL13, FBXL18, FERMT2, FGD4, FGD6, FGF13,
FHL2, FIBIN, FILIP1L, FKBP14, FKBP5, FLNB, FLVCR2, FMNL3, FMR1, FNBP1, FNDC3B, FOXG1, FOXN3, FOXO3, FOXS1, FRMD6, FRS2, FSTL1, FSTL3, FUT8, GABBR2, GABRE, GADD45A, GADD45B, GALNT10,
GARS1, GATA4, GATA6, GBP1, GCNT1, GDF6, GGCX, GGT5, GLIPR1, GLIPR2, GLMN, GLRX, GNG12, GOLIM4, GOLM1, GPC4, GPHN, GPR107, GPR158, GPR87, GPRC5A, GPRC5B, GPX7, GRIA3, GRIK5,
GRSF1, GSPT1, GSTM1, GSTP1, GSTT2B, GTPBP4, GUCY1A2, GULP1, HACD2, HAND2, HAPLN1, HEG1, HERPUD1, HHIP, HHIPL1, HIF3A, HIVEP1, HLA-F, HOMER2, HOXD8, HPS5, HS6ST1, HSP90B1, HSPA5, HSPB8,
HSPD1, IARS1, IFI27L2, IFI35, IFIT1, IFITM2, IFITM3, IGF1R, IGF2, IGFBP3, IGFBP7, IKBIP, IKBKE, IKZF2, IL1A, IL1RAP, IQGAP1, IRAK3, IRS2, ISG15, ITGA11, ITGA4, ITGAV, ITGB5, ITGB8,
ITPR1, ITPR2, ITSN1, JADE2, JAG1, JTB, KBTBD11, KBTBD8, KCNK6, KCNT2, KCTD16, KEL, KIF20B, KIF21A, KIF26B, KIRREL1, KLHL4, KRABD1, KRT18, KRT7, KRT8, KRT81, LACTB, LAMA2, LAMC2,
LANCL1, LARGE1, LASP1, LATS2, LDHA, LGR4, LIAS, LIMA1, LMAN2L, LMCD1, LNPEP, LOC102724428, LOX, LOXL3, LPCAT2, LRP10, LRP5, LRRC15, LRRC19, LRRC38, LTBP3, LTBR, LUZP1, MAML2, MAN1B1,
MAN2A1, MAN2B2, MAOA, MAP1LC3B, MAP2K4, MAP3K6, MAP4K3, MAPRE3, MARCHF4, MARCHF5, MBOAT2, MBTPS2, MCC, MCFD2, MDFI, MEF2A, MEGF6, MELTF, MESD, MEST, METRN, METTL2A, MGAM, MGARP, MICAL2,
MICB, MIGA1, MINDY2, MLLT11, MMGT1, MMP19, MMP2, MN1, MOGAT1, MOK, MORF4L2, MPZL1, MRC2, MRPL3, MRTFA, MSRB3, MTDH, MTHFD2, MTMR2, MTMR6, MX2, MXD1, MXD4, MYADM, MYH1,
MYH10, MYH13, MYH2, MYH8, MYL12A, MYL12B, MYL6, MYL9, MYO15B, MYRF, MYRFL, NAALADL2, NANS, NAV1, NBPF10, NCAM2, NCOA4, NCSTN, NDFIP1, NDFIP2, NDUFC2, NEBL, NEDD8, NEDD9, NEGR1,
NEK6, NEK7, NF2, NFE2L2, NFIA, NFIB, NGF, NIFK, NIPAL1, NLGN4X, NOC3L, NOLC1, NOTCH2, NOTCH2NLB, NPC2, NPTN, NQO2, NR2F1, NR3C1, NRCAM, NRXN3, NSG1, NT5C1B-RDH14, NT5DC1, NUAK1,
NUDT16, NUP133, NYNRIN, OBSL1, OCIAD1, OCIAD2, ORC3, OSBPL8, OSMR, OTUD4, OXGR1, OXTR, P2RX5, P3H4, P4HA1, P4HA2, P4HA3, P4HB, PACS1, PALLD, PAPPA, PAPSS2, PAWR, PCDH10, PCDH9,
PCDHA4, PCDHB11, PCGF5, PCK2, PCYOX1L, PDE10A, PDE12, PDE4DIP, PDGFC, PDIA3, PDLIM3, PDLIM5, PEA15, PEG10, PER1, PERP, PEX2, PHLDB2, PHTF2, PICALM, PIEZO2, PIGG, PIK3C2A, PIK3R1, PIP4K2C,
PKP2, PLAAT3, PLAT, PLEC, PLEK2, PLEKHA2, PLEKHG3, PLK2, PLOD2, PLPP4, PLSCR3, PLSCR4, PLXDC2, PLXNB2, PLXND1, PMEPA1, PML, PMP22, PNPT1, POFUT1, POLR3G, PON2, PPIB, PPIP5K2, PPP1R3C,
PPP3CA, PPT1, PRDX5, PRICKLE1, PRKCD, PRNP, PRR15, PRSS23, PRUNE2, PSAT1, PSD3, PSD4, PSMB2, PSPH, PSTPIP2, PTBP3, PTGFRN, PTGS1, PTGS2, PTK2B, PTPN1, PTPN14, PTPRK, PTTG1IP, PTX3,
PWWP2A, PYGL, RABGGTB, RAC2, RAD23B, RAD51C, RANBP2, RARA, RASA2, RASSF8, RBM3, RBMS1, RECK, REXO4, RGS2, RGS4, RHOBTB3, RIMS1, RMDN3, RND3, RORA, RPL27A, RPL9, RPN1, RPN2,
RPS18, RPS26, RPS27A, RPS6KA2, RPSA2, RRAS2, RTCA, RUNX1, S100A11, SALL3, SAMD9, SAMD9L, SCGB1D1, SCO2, SDSL, SEC11C, SEC14L1, SEC14L2, SEC22B, SEC61A1, SEC63, SEL1L, SEL1L3, SELENOF, SELENOS,
SELENOT, SEMA3C, SEMA3D, SEPTIN7, SERBP1, SERPINE1, SERPINE2, SERPINF1, SERPING1, SGK1, SGMS2, SGTB, SH2D4A, SH3D19, SHOX2, SIL1, SIPA1L1, SIRAL2, SIRPA, SKIL, SLC11A2, SLC16A1, SLC16A3, SLC19A2, SLC1A3,
SLC22A4, SLC22A5, SLC25A5, SLC26A2, SLC2A1, SLC35F3, SLC38A1, SLC3A2, SLC44A1, SLC46A3, SLC7A2, SLC7A5, SLFN12, SLFNL1, SLIT2, SLIT3, SLTM, SMAD2, SMAD7, SMARCA2, SNAI1, SNAP23, SNX7, SORT1, SOX17,
SP100, SP140L, SPANXN3, SPART, SPATS2, SPDL1, SPECC1, SPOCK1, SPRY1, SPTAN1, SPTBN1, SPTY2D1, SQOR, SRFBP1, SRGN, SRPRB, SRPX2, SSC5D, SSR3, ST6GAL2, STAT1, STC2, STK24, STK38L, STT3A,
STT3B, STXBP2, STXBP6, SULF1, SULT1A1, SULT1B1, SULT1E1, SUN2, SVEP1, SYNGR1, SYNPO, SYT15B, TAGLN, TANC2, TAX1BP1, TBX15, TBX18, TCEAL4, TCTA, TDRD7, TEAD1, TEX2, TFPI2, TGFB2, TGFBR2,
TGM2, THEM4, TIAM1, TIPARP, TLR4, TM2D2, TM7SF3, TMCO4, TMED4, TMEM106A, TMEM156, TMEM164, TMEM171, TMEM184B, TMEM50A, TMEM59, TMEM87B, TMTC1, TNFAIP6, TNFRSF12A, TNFRSF1A, TNIK, TNPO1, TNS1, TOM1L1,
TOM1L2, TPM1, TPM2, TRAM1, TRAM2, TRAPPC10, TRIM14, TRIM58, TRIM62, TRIO, TRIP12, TSC22D3, TSKU, TSPAN13, TSPAN14, TSPAN3, TSPAN8, TTC19, TTC7A, TTYH2, TUBB2A, TUFT1, TXNDC12, UAP1, UBASH3B,
UBXN2B, UGCG, ULBP2, ULK4, UNC13B, UNC5B, UNC5C, URB1, USB1, USP48, USP9X, VANGL2, VCAN, VDAC1, VDR, VEPH1, VEZT, VPS33A, VSTM2L, WBP1L, WNK4, YBEY, YES1, YIPF5, YTHDC2,
YWHAB, YWHAZ, ZBTB16, ZBTB38, ZCRB1, ZDHHC17, ZFHX4, ZFP36L1, ZFYVE16, ZMAT3, ZNF106, ZNF121, ZNF175, ZNF185, ZNF266, ZNF302, ZNF334, ZNF597, ZNF622, ZNFX1, ZNG1A, ZXDB
